# Pten Transcription Ii-Mediated Chip-Seq GSE120439 1

Organism: Homo sapiens
Source: Enrichr library RNAseq Automatic GEO Signatures Human
Set type: genes differentially expressed between conditions of a GEO RNA-seq study

Up-regulated or higher (250):
MIDN, ELMO3, COL20A1, CFB, ARMCX7P, CACNB1, RHPN1, SYT7, H2BC5, CLEC18B, SH3PXD2B, NME1-NME2, OGDHL, PLEKHH3, CTRL, SRGAP2D, DNAH10, S100A10, STAT3, SWI5, ABTB2, CYP1A1, COL5A1, EEIG1, WFIKKN1,
KAZALD1, KRT17P1, TUBB3, LMO1, ENG, YJEFN3, TRIML2, ASIC3, EXTL1, TGFB2, ZBTB45P1, GDPD3, KRT17P2, GGT1, PPP1R9B, KCNK15, NKAIN4, WNK4, TJP3, S100A11, AMDHD1, RP11-766F14.2, ARHGEF3, CRB2, CUEDC1,
ARPC1B, RHOBTB3, GRIN2D, HYOU1, SLC22A4, AKR1B10, HHIPL2, RP1L1, SDC4, MVP, MAP3K9, AC000095.9, KCNH3, ARSI, SACK1A, SLC2A6, RP11-566K11.2, DUSP9, RASSF5, CFAP210, SRGAP2, TRAF4, HK1, GNB2, TMEM63B,
C11orf86, CNTNAP1, ABCA12, NXPE3, BIRC7, KCTD1, PCDH7, ABCB6, ELF3, NOL4L, FKBP11, SH2D6, WRAP53, RP11-302B13.5, ABCA7, MIR1915HG, TAGLN2, CFI, RELL2, CYP4F11, ST6GALNAC4, SLC41A2, ANXA9, RNF112, TNNC1,
TTYH3, SFXN3, GRIP2, BICDL1, PPFIA4, RARA, TRERF1, CHRNA9, KREMEN2, TMEM40, ST8SIA5, TNFRSF10D, ABCB9, TMEM160, EVPL, SLC16A3, P2RY6, SORCS1, TENT5B, FAM167B, NNMT, IGFL1P1, DYNC1H1, TMEM92, CPSF1P1,
KRT80, P4HA2, GRAMD1B, SCN8A, MUC1, B3GNT3, AK1, S100A3, PLPPR2, UNC5B, AURKAP1, USB1, BUD23, MPV17, RCOR2, EHBP1L1, NCOR2, ADGRB2, PPL, SEMA4B, PLCD4, BCL3, ADGRG1, EPHB2, KCNH5,
CAMK2N2, TRIM29, CDKN1A, TCP11L1, DMPK, HSPB1, HIGD1A, MROH6, SLC22A31, GALNT9, MAT2A, CDH2, NFE2, CBL, NACC1, ADRA1B, BMF, WNT9A, CACNA1G, CCDC85C, P2RX6, RIMKLA, CDC42BPG, VPS37B, TMTC2,
TMEM38A, SHROOM3, SEMA5B, PROCR, DDR1, PTGR1, SLC48A1, CNNM1, TNIK, GMIP, AL034550.1, HIF1A, PITPNM1, ANK3, NHERF1, RAB30, USP2, SH3TC1, PNPLA1, VWA5B2, NXPH4, TTC16, RIPK4, CKB, S1PR5,
FBXW10B, ZNF503, CHRNA4, CKMT1A, CORO2A, TENM3, CHPF2, MYT1L, SPINK4, RP11-293I14.2, ADAMTS7P3, SERPINH1, CDK9, GPR37L1, C8orf74, COL4A6, OSBPL7, MFSD2A, RYR2, HBE1, ATP8B3, ALAS1, ZACN, VTN, CTD-2574D22.6,
FBXW10, SLC43A2, GDF11, ENTPD8, PRAME, FBN2, SPEG, CSRNP1, RNF24, APLP1, GSDMC, TMEM63C, MB, SLC4A2, CA9, SNCG, KLHDC7B, NSMF, DLG4, CPA4, CHRDL2, PRPH, SCARB1, BAMBI, RHBDL1

Down-regulated or lower (250):
ABCB10, ADAMTS5, ADARB2, ALDH1A2, ALPP, AP2A2, AP3M2, ARFGEF1, ARHGEF10, ARMC1, ARPIN, ASAH1, ASH2L, ASPH, ATP6V1B2, ATP6V1C1, ATP6V1H, AZIN1, BACC1, BAHCC1, BET1L, BPNT2, C11orf68, C13orf42, C8orf82,
CABLES1, CCAR2, CCDC14, CCDC25, CD22, CDK14, CFAP97, CHD7, CHID1, CHMP7, CHRAC1, CIBAR1, CNOT6L, CNOT7, COPS5, COPS7A, CPNE3, CRISPLD1, CSGALNACT1, DBNDD2, DDHD2, DEAF1, DEPTOR, DET1, DKK1,
DMTN, DOCK7, DPY19L4, DYNC1I1, E2F5, EIF4EBP1, ELP3, EMC2, ENTPD4, EOGT, EPHX2, EREG, ERLIN2, ESD, FAR1, FBLN7, FBXL4, FBXO25, FBXO43, FHIP2B, FN3KRP, FNTA, FOLR1, FOXJ2, FZD6,
GATD1, GNG12, GOLGA7, GPAT4, GPLD1, GTF2E2, HDHD2, HEBP1, HGSNAT, HOOK3, IFT38, IKBKB, INSR, INTS10, INTS9, IRS2, ITGB8, ITPR1, ITPRIPL2, JRK, JUP, KAT6A, KLHL24, KLHL4, LACTB2,
LNPK, LPP, LRRCC1, LY6K, LYPLA1, MAK16, MARVELD1, MCPH1, MEGF6, MOB2, MRPL15, MRPS28, MSRA, MTARC2, MTERF3, MTFR1, MTMR9, MTUS1, MYLK, MYLK3, NBN, NCOA2, NDRG1, NDUFAF6, NPR1,
NSD3, NSMAF, NUDT7, OSBPL1A, OSGIN2, OXR1, PABPC1, PAM, PARVA, PCM1, PCMTD1, PCMTD2, PDE2A, PDLIM2, PEX2, PHF20L1, PID1, PJVK, PLCL2, PLEKHA1, PLPBP, PLPP5, POFUT3, POGLUT3, POLR2K,
POLR3D, PPFIBP2, PPP2CB, PPP3CC, PSCA, PSMD13, PTEN, PXYLP1, PYGO1, R3HCC1, RAB11FIP2, RAB2A, RB1CC1, RBIS, RBM3, RDH10, RIDA, RMDN1, RNASET2, RNF122, RNF141, RNF170, RNF19A, RNH1, RP11-949J7.8,
RPL30, RPL7, RPS13, RPS20, SARAF, SAV1, SCARA3, SCOC, SDC2, SDCBP, SDR16C5, SESN3, SGK3, SIRT3, SLC20A2, SLC25A27, SNAI2, SNX9, SORBS3, SPIDR, STAU2, STK3, SUMF1, TACC1, TALDO1,
TCEA1, TCIM, TERF1, TFPI, TGFBR3, TGS1, TMC5, TMEM64, TMEM80, TNFAIP3, TNKS, TOGARAM2, TPP1, TRAF5, TRAM1, TRAPPC9, TRIM35, TRIM66, TRIM68, TSPAN4, TTI2, TUB, TUBGCP5, TXNRD3, UBE2V2,
UBE2W, UBR5, UBXN8, UQCRB, VDAC3, VGLL3, VIRMA, VPS13B, VPS37A, WASHC5, WIPF1, WRN, WWP1, XPO7, YTHDF3, YWHAZ, ZFAND1, ZNF185, ZNF251, ZNF318, ZNF517, ZNF558, ZNF623, ZNF7, ZXDB

Study: GSE120439
